Gene set: CPC008 VCAP 24H-ncgc00184834-01-10.0
Species: Homo sapiens
Database: Enrichr library LINCS L1000 Chem Pert
Set type: genes differentially expressed after treatment with a drug or compound
Resource: https://clue.io/

Up-regulated or higher (126):
- MALT1 (MALT1 paracaspase)
- GAPDH (glyceraldehyde-3-phosphate dehydrogenase)
- CCDC144A (coiled-coil domain containing 144A)
- MRPS16 (mitochondrial ribosomal protein S16)
- CCT8 (chaperonin containing TCP1 subunit 8)
- ZMIZ1 (zinc finger MIZ-type containing 1)
- PKP3 (plakophilin 3)
- TM9SF1 (transmembrane 9 superfamily member 1)
- PTPRF (protein tyrosine phosphatase receptor type F)
- REX1BD (required for excision 1-B domain containing)
- SSTR3 (somatostatin receptor 3)
- KCNMA1 (potassium calcium-activated channel subfamily M alpha 1)
- CENPS (centromere protein S)
- CYTH1 (cytohesin 1)
- RBPMS (RNA binding protein, mRNA processing factor)
- DMPK (DM1 protein kinase)
- CRTC3 (CREB regulated transcription coactivator 3)
- OPHN1 (oligophrenin 1)
- NPRL3 (NPR3 like, GATOR1 complex subunit)
- ALDH7A1 (aldehyde dehydrogenase 7 family member A1)
- PLEKHH3 (pleckstrin homology, MyTH4 and FERM domain containing H3)
- EIF3M (eukaryotic translation initiation factor 3 subunit M)
- MAPKBP1 (mitogen-activated protein kinase binding protein 1)
- BEX4 (brain expressed X-linked 4)
- PEA15 (proliferation and apoptosis adaptor protein 15)
- ST8SIA3 (ST8 alpha-N-acetyl-neuraminide alpha-2,8-sialyltransferase 3)
- ITSN2 (intersectin 2)
- APOE (apolipoprotein E)
- ACTB (actin beta)
- BAP1 (BRCA1 associated deubiquitinase 1)
- ETV2 (ETS variant transcription factor 2)
- WBP1L (WW domain binding protein 1 like)
- APPBP2 (amyloid beta precursor protein binding protein 2)
- DACT1 (dishevelled binding antagonist of beta catenin 1)
- BOP1 (BOP1 ribosomal biogenesis factor)
- TMEM230 (transmembrane protein 230)
- PTPN21 (protein tyrosine phosphatase non-receptor type 21)
- ZNF329 (zinc finger protein 329)
- NUDCD3 (NudC domain containing 3)
- SLC30A10 (solute carrier family 30 member 10)
- TAF1A (TATA-box binding protein associated factor, RNA polymerase I subunit A)
- AVEN (apoptosis and caspase activation inhibitor)
- STK10 (serine/threonine kinase 10)
- LSM14A (LSM14A mRNA processing body assembly factor)
- TMCO1 (transmembrane and coiled-coil domains 1)
- RSU1 (Ras suppressor protein 1)
- LRCH1 (leucine rich repeats and calponin homology domain containing 1)
- CCNA2 (cyclin A2)
- C11orf71 (chromosome 11 open reading frame 71)
- CCDC59 (coiled-coil domain containing 59)
- ODR4 (odr-4 GPCR localization factor homolog)
- CEP104 (centrosomal protein 104)
- ATG9A (autophagy related 9A)
- PON1 (paraoxonase 1)
- BMP3 (bone morphogenetic protein 3)
- ADAMTS7 (ADAM metallopeptidase with thrombospondin type 1 motif 7)
- ACAA2 (acetyl-CoA acyltransferase 2)
- DPM3 (dolichyl-phosphate mannosyltransferase subunit 3, regulatory)
- SYNGR3 (synaptogyrin 3)
- LOC220594
- EDEM3 (ER degradation enhancing alpha-mannosidase like protein 3)
- CCR3 (C-C motif chemokine receptor 3)
- GPER1 (G protein-coupled estrogen receptor 1)
- SOX11 (SRY-box transcription factor 11)
- F7 (coagulation factor VII)
- PRCP (prolylcarboxypeptidase)
- KCNK1 (potassium two pore domain channel subfamily K member 1)
- WASHC3 (WASH complex subunit 3)
- CHRNA9 (cholinergic receptor nicotinic alpha 9 subunit)
- P4HA2 (prolyl 4-hydroxylase subunit alpha 2)
- CCDC22 (CCC complex scaffolding subunit CCDC22)
- LILRB3 (leukocyte immunoglobulin like receptor B3)
- HLA-DRA (major histocompatibility complex, class II, DR alpha)
- CAPRIN1 (cell cycle associated protein 1)
- NTRK2 (neurotrophic receptor tyrosine kinase 2)
- RPAP1 (RNA polymerase II associated protein 1)
- RPL18 (ribosomal protein L18)
- PLS1 (plastin 1)
- HTR5A (5-hydroxytryptamine receptor 5A)
- AIRIM (AFG2 interacting ribosome maturation factor)
- GTF2E2 (general transcription factor IIE subunit 2)
- AASS (aminoadipate-semialdehyde synthase)
- NRF1 (nuclear respiratory factor 1)
- LYRM1 (LYR motif containing 1)
- RGS5 (regulator of G protein signaling 5)
- CYP2A7 (cytochrome P450 family 2 subfamily A member 7)
- PDS5B (PDS5 cohesin associated factor B)
- RFPL2 (ret finger protein like 2)
- CRY2 (cryptochrome circadian regulator 2)
- ADCYAP1 (adenylate cyclase activating polypeptide 1)
- PPARG (peroxisome proliferator activated receptor gamma)
- GRM1 (glutamate metabotropic receptor 1)
- CPNE6 (copine 6)
- MLLT11 (MLLT11 transcription factor 7 cofactor)
- PLXDC1 (plexin domain containing 1)
- DKK3 (dickkopf Wnt signaling pathway inhibitor 3)
- DPM2 (dolichyl-phosphate mannosyltransferase subunit 2, regulatory)
- H2BC4 (H2B clustered histone 4)
- PLXNA1 (plexin A1)
- BLOC1S1 (biogenesis of lysosomal organelles complex 1 subunit 1)
- HEMK1 (HemK methyltransferase 1, mitochondrial release factors N(5)-glutamine)
- ELAVL1 (ELAV like RNA binding protein 1)
- CAPN1 (calpain 1)
- EP300 (EP300 lysine acetyltransferase)
- APMAP (adipocyte plasma membrane associated protein)
- ABCF3 (ATP binding cassette subfamily F member 3)
- CCDC6 (coiled-coil domain containing 6)
- ASAP2 (ArfGAP with SH3 domain, ankyrin repeat and PH domain 2)
- SLC26A1 (solute carrier family 26 member 1)
- ANKRA2 (ankyrin repeat family A member 2)
- CNTNAP2 (contactin associated protein 2)
- B9D2 (B9 domain containing 2)
- CCND2 (cyclin D2)
- NSUN5P1 (NSUN5 pseudogene 1)
- EI24 (EI24 autophagy associated transmembrane protein)
- ATRAID (all-trans retinoic acid induced differentiation factor)
- PKLR (pyruvate kinase L/R)
- RAD50 (RAD50 double strand break repair protein)
- AEN (apoptosis enhancing nuclease)
- MIIP (migration and invasion inhibitory protein)
- NUP93 (nucleoporin 93)
- HESX1 (HESX homeobox 1)
- GRIK2 (glutamate ionotropic receptor kainate type subunit 2)
- BLNK (B cell linker)
- CCL11 (C-C motif chemokine ligand 11)
- MYC (MYC proto-oncogene, bHLH transcription factor)

Down-regulated or lower (95):
ABHD2, ADGRE3, AFF1, AGK, ANGPT2, ANXA2P3, AQP4, ASAP3, ATG2B, ATM, ATP2C1, ATP5F1C, ATP5PO, AURKA, BATF, BAZ2A, BCAT1, C19orf53, CABIN1, CACYBP, CAPN2, CARHSP1, CASP1, CBFA2T2, CCDC85B,
CCNC, CCNH, CD320, CD86, CDC14B, CDC25A, CDH4, CDK10, CDK2, CEP57, CIZ1, CLTA, CNTN2, COPB2, CORO1A, CR2, CROCC, CTTN, CYP1A1, DCAF6, DCK, DICER1, DKC1, DLGAP1, DNAJC9,
DSG2, ECEL1, EFCAB14, FZR1, GABBR1, GART, GLOD4, GRIN1, GTF2A2, HAUS6, HNRNPL, HR44, HSPA1A, IGFBP1, IL12A, INAVA, ITFG2, ITGB4, KANSL1L, LRP10, MACF1, MAN2B1, MOCS2, NAP1L1, NAXD,
NPAS2, NRG1, OLFML2B, PAPPA2, PPP1R15A, PTK2, PTPRK, RFX5, RPP38, RRP1B, RTL8C, SCAND1, SMNDC1, STXBP2, TENT4A, TLR4, TNIP1, UBE3B, URI1, VPS72
